Organism: Mus musculus
Source: Enrichr library TF Perturbations Followed by Expression
Set type: genes differentially expressed after knockdown, knockout, mutation or overexpression of the named gene
Resource: http://www.ncbi.nlm.nih.gov/geo/

Up-regulated or higher (212):
Myom1, Sar1b, Slc25a4, Slc25a11, Sord, Ndufb7, Myl3, Mpc1, Tecr, Uqcrc2, Thbs1, Mid1ip1, Echs1, Slc2a4, Gstm1, Plin5, Etfa, Gsta4, Idh2, Il15, Idh3g, Lgals1, Cox5a, Atp5pb, Hadhb,
Bckdhb, Nampt, Myoz2, Ephx2, Saraf, Acyp2, Ndufv2, Hspd1, Msantd4, Ndufs3, Etfdh, Suclg2, Aldh6a1, Arl3, Hibadh, Eci1, Uqcr10, Ivns1abp, Kpna2, Myl1, Ndufs1, Idh3a, Bcat2, Uqcrb, Ckm,
Cyb5a, Cox6c, Ndufb11, Ccn2, Lonp1, Chchd10, Cox5b, Hspb1, Gstk1, Atp5f1b, Ano10, Uba52, Slc25a20, Des, Vdac1, Cd36, Fth1, Bnip3, Uqcrc1, Timm23, Coq9, Kdg4, Ndufa12, Snx3, Mdh2,
Gapdh, Ndufv1, Etfb, Ndufa5, Suclg1, Psap, Slc25a3, Coq7, Prdx1, Coxfa4, Oxct1, Aldoa, Dnajb4, Ndufa9, Acadl, Acta2, Myzap, Myl2, Maob, Bsg, Fhl2, Tkt, Asb11, Cox6b1, Lmod2,
Abra, Asb2, Bdh1, Polr2k, Ndufb10, Cox6a2, Prxl2b, Ndufa6, Hspa8, Btg2, Tnni3, Ndufs2, Tpi1, Cdc34, Hopx, Mmadhc, Cryab, Cycs, Ndufa8, Fhl1, Mdh1, Csde1, Tuba8, Ndufv3, Glrx5,
Pptc7, Cox4i1, Mpc2, Egln1, Ndufs7, Aco2, Dnajc15, H1f2, Rasl11b, Pink1, Ndufb5, Xirp1, Ndrg2, Tgm2, Gstm2, Tmem70, Otud1, Tcap, Myh6, Uqcrfs1, Adamts1, Slmap, Hadh, Tspan3, Me1,
Zfp106, Tuba4a, B2m, COX8BP, Ndufb9, Hadha, MT2A, Oaz1, Got1, Pdha1, Atf3, Cox6a1, Sdhb, Ogn, Snurf, Gpx4, Pln, Ldhb, Tnnc1, Cs, Nppb, Atp5f1d, Mgst1, Fasn, Tnnt2,
Amd1, Acadm, Lclat1, Dstn, Fhod3, Ndufa3, Vdac3, Acaa2, Dlat, Slc25a5, Ptgds, C1qbp, Ech1, Chchd2, Atp5f1a, Ppp1r3c, Decr1, Uqcrh, Pkm, Cox7a2, Nnt, Acadvl, Fabp3, Cyc1, Atp5f1c,
Hspb7, Iscu, Ckmt2, Serpine1, Egln3, Tpm1, Pdhb, Ubc, Mb, Picalm, Atp5mc3, Ndufa13

Down-regulated or lower (326):
Gas1, Cd34, Mfap4, Rpl15, Twf2, Antxr2, Eif4a2, Hspa5, Ei24, Myom2, Nedd4, Myl6, Sox18, Ehd4, Manf, Rpl4, Hacd1, Eif3f, Ets1, Adprhl1, Paics, Dazap2, Nebl, Fau, Rpl18a,
Parm1, Nid1, Col4a2, Rps2, Rpl13, Higd2a, Comt, Ssr3, Rpl19, Tecrl, Rpl37a, Crip1, Rps15a, Cav3, Atp5pf, Rpl21, Dmpk, Rps20, Ddx3x, Ndufa11, Gabarap, Cox7a1, Rps10, Eef2, Eef1b2,
Rpl35, Dpysl2, Cdc42ep3, Smpx, Fndc3b, Ndrg4, Vdac2, Dsp, Rps12, P4hb, Ppp1r14c, Bri3, Stt3b, Ttn, Rpl23a, Gpx3, Rpl18, Rps15, Snrpe, Rps4x, Serping1, Tmsb4x, Ndufs6, Angptl4, Rpl7,
Ankrd1, Pabpc4, Ifitm3, Rftn1, Ppp2r3a, Ankrd23, Naa20, Selenop, Rpl3, Aqp1, Tmed2, Mrps28, Sptan1, Pdlim4, Ttll1, Cish, Rbp7, Irx3, Map1lc3a, Alb, Paip2, Igfbp7, Obscn, Tppp3, Actn2,
Sparc, Rps14, Rpl5, Tmod1, Ppia, Nrp1, Fos, Hspb6, Ptgr3, Rpl34, Pcp4l1, Tmco1, Mgll, Mmp2, Calr, Rpl10, Gja1, Rpl6, Fabp5, Lhfpl6, Naca, Rpl28, Sparcl1, Pdk4, Eif3g,
Rbms1, Tuba1a, Clu, Rps13, Lpin1, Jpt1, Txlnb, Btg1, Rap1b, Nrtn, Serinc3, Eef1a1, Rps21, Rpl9, Hsp90b1, Atp5mk, Lrrc2, Morf4l2, Anxa5, Rps9, Fabp4, Ptprm, Bgn, Nsfl1c, Dad1,
Acta1, Rpl17, Edf1, Rpl27, Fgf12, Kdelr2, Rps28, Itm2a, Mrpl12, Dcn, Capns1, Angpt1, Spryd7, Mrps6, Rpl22l1, Crispld2, Pebp1, Rpl8, Cox7a2l, Rpl13a, Srsf5, Myl4, Dpt, Lamp2, Aplnr,
Cav2, Fdx1, Ttr, App, Fstl1, Hnrnpk, Casq1, Laptm4b, Rgs5, Rps5, Dctn2, Ppib, Fabp1, Rps17, Dynlrb1, Hrc, Gstp1, Pxdn, Gask1b, Arpc3, Grb14, Rpl36al, Rpl36a, Fkbp3, Grn, Pdia3,
Cpe, Naa38, Mybpc3, Apoe, Marcks, Rplp1, Rpl23, Nppa, Rnls, Art1, Rrad, Ddx5, Mlf1, Ptma, Mtus2, Fkbp9, Pygb, Atp1a1, Rabac1, Rpsa, Stard10, Pam, Csf1r, Clip4, Plpp3,
Ndufb6, Vim, Ldb3, Mfge8, H3f3b, Clec2d, Scp2, Sptssa, Sln, Ppic, Tmem182, Rplp0, Atp5f1e, Art3, Atf5, Dkk3, Eef1a2, Rps23, Tmsb10, Nudt8, Rpl36, Mgp, Tspan13, Slc47a1, Myl9,
Csrp3, Map7d1, Rps29, Fam174b, Rps7, Eif3k, Rack1, Rpl10a, Fuca2, Dnajb9, Tceal9, Rps8, Ppp2r1a, Col1a2, Rpl26, Rpl24, Rps24, Cnih1, Nme2, Col6a2, Rpl14, Il5, Smyd2, Tmem86a, Ero1a,
Cav1, Gsto1, Cavin2, Gsn, Npm1, Rps27a, Rpl38, Serf2, Tma7, Rps11, Hexa, Gmpr, Reep5, Lum, Pabpc1, Pdgfrb, Sfr1, Rps26, Gng11, Htra1, Hint1, Atp5if1, Nrep, Casq2, Rps27l,
Myl7, Dusp1, Itm2b, Pfkm, Eif3e, Cst3, Wnk1, Dhrs7c, Ccdc80, Hmgn1, Rpl35a, Tmem163, Mrps16, Snrnp27, Romo1, Mybphl, Serpinh1, Trim63, Rpl32, Rnase4, Rpl27a, Col3a1, Col4a1, Tax1bp3, Tjp1

Set: NCOA2 KO MOUSE GSE41558 CREEDSID GENE 46
Study: GSE41558
